Gene set: GSE189356 5 V 4 DEXAMETHASONE MOUSE
Species: Mus musculus
Database: Enrichr library RummaGEO DrugPerturbations 2025
Study: GSE189356
Set type: genes differentially expressed after treatment with a drug or compound
Resource: https://rummageo.com/

Up-regulated or higher (78):
Abcc5 Ank1 Ankrd11 Ankrd16 Ankrd50 Armcx4 Arrb1 Atrn Atxn1l Baz2b Bicra Bptf Btn1a1 Btnl2 Cbl Celf3 Chd2 Chd6 Chd8 Clasp1 Ddx17 Dstyk Dync1h1 E2f2 Endou
Epha10 Erc1 Erln Fam13b Fan1 Faxc Fmnl3 Foxd1 Gcn1 Greb1l Gtf3c4 Hccs Hectd4 Herc2 Hinfp Hipk2 Hspg2 Ift81 Kcnj5 Klrk1 Maml3 Mink1 Mpg Msl3 Mtcl2
Mthfr Ogt Pabir2 Pcdhga4 Plxna3 Prrc2b Rai14 Rbm33 Rbm5 Sack1b Slc6a4 Slx4 Smurf1 Spaca6 Spg11 Spred3 Srgap2 Srsf5 Sugp2 Tanc2 Tent5d Tnfrsf18 Tnks2 Trim56 Ubr4
Wdfy3 Wdr59 Zfp407

Down-regulated or lower (64):
- Acaa1a (acetyl-Coenzyme A acyltransferase 1A)
- Adamts20 (ADAM metallopeptidase with thrombospondin type 1 motif 20)
- Adh7 (alcohol dehydrogenase 7 (class IV), mu or sigma polypeptide)
- Aldh6a1 (aldehyde dehydrogenase family 6, subfamily A1)
- Asb11 (ankyrin repeat and SOCS box-containing 11)
- Bex4 (brain expressed X-linked 4)
- Bnip3 (BCL2/adenovirus E1B interacting protein 3)
- Capsl (calcyphosine-like)
- Cavin3 (caveolae associated 3)
- Cdh8 (cadherin 8)
- Cdk5rap1 (CDK5 regulatory subunit associated protein 1)
- Cfap184 (cilia and flagella associated protein 184)
- Chrdl2 (chordin-like 2)
- Dact1 (dishevelled-binding antagonist of beta-catenin 1)
- Dazap2 (DAZ associated protein 2)
- Ddit4 (DNA-damage-inducible transcript 4)
- Dnajc25 (DnaJ heat shock protein family (Hsp40) member C25)
- Dusp1 (dual specificity phosphatase 1)
- Eif4a3 (eukaryotic translation initiation factor 4A3)
- Erbb4 (erb-b2 receptor tyrosine kinase 4)
- Etfa (electron transferring flavoprotein, alpha polypeptide)
- Fam180a (family with sequence similarity 180, member A)
- Fgf16 (fibroblast growth factor 16)
- Fkbp5 (FK506 binding protein 5)
- Fst (follistatin)
- Fut7 (fucosyltransferase 7)
- Fut9 (fucosyltransferase 9)
- Hes6 (hairy and enhancer of split 6)
- Hrh1 (histamine receptor H1)
- Kctd16 (potassium channel tetramerisation domain containing 16)
- Klf15 (Kruppel-like transcription factor 15)
- Klf9 (Kruppel-like transcription factor 9)
- Klhl2 (kelch-like 2, Mayven)
- Lamtor1 (late endosomal/lysosomal adaptor, MAPK and MTOR activator 1)
- Ldlrad3 (low density lipoprotein receptor class A domain containing 3)
- Limch1 (LIM and calponin homology domains 1)
- Lmx1a (LIM homeobox transcription factor 1 alpha)
- Map7d2 (MAP7 domain containing 2)
- Micos10 (mitochondrial contact site and cristae organizing system subunit 10)
- Mypn (myopalladin)
- Nol3 (nucleolar protein 3 (apoptosis repressor with CARD domain))
- P2rx5 (purinergic receptor P2X, ligand-gated ion channel, 5)
- Pak1ip1 (PAK1 interacting protein 1)
- Pcdhgc4 (protocadherin gamma subfamily C, 4)
- Per1 (period circadian clock 1)
- Pld1 (phospholipase D1)
- Prps1 (phosphoribosyl pyrophosphate synthetase 1)
- Ptrh2 (peptidyl-tRNA hydrolase 2)
- Pvrig (poliovirus receptor related immunoglobulin domain containing)
- Rorc (RAR-related orphan receptor gamma)
- Serpinb5 (serine (or cysteine) peptidase inhibitor, clade B, member 5)
- Serpinc1 (serine (or cysteine) peptidase inhibitor, clade C (antithrombin), member 1)
- Slc1a5 (solute carrier family 1 (neutral amino acid transporter), member 5)
- Snta1 (syntrophin, acidic 1)
- Sox21 (SRY (sex determining region Y)-box 21)
- Spink8 (serine peptidase inhibitor, Kazal type 8)
- Stk38 (serine/threonine kinase 38)
- Stox1 (storkhead box 1)
- Tmem175 (transmembrane protein 175)
- Tmigd1 (transmembrane and immunoglobulin domain containing 1)
- Tmtc2 (transmembrane and tetratricopeptide repeat containing 2)
- Tnfrsf13b (tumor necrosis factor receptor superfamily, member 13b)
- Tspear (thrombospondin type laminin G domain and EAR repeats)
- Vegfc (vascular endothelial growth factor C)
